Organism: Homo sapiens
Source: Enrichr library LINCS L1000 Chem Pert
Set type: genes differentially expressed after treatment with a drug or compound
Resource: https://clue.io/

Up-regulated or higher (87):
- CDH3 (cadherin 3)
- APOBEC3A (apolipoprotein B mRNA editing enzyme catalytic subunit 3A)
- CYP1A2 (cytochrome P450 family 1 subfamily A member 2)
- AOC3 (amine oxidase copper containing 3)
- APOE (apolipoprotein E)
- DNASE1L3 (deoxyribonuclease 1L3)
- TRD (T cell receptor delta locus)
- ANKRA2 (ankyrin repeat family A member 2)
- EPAS1 (endothelial PAS domain protein 1)
- CCL18 (C-C motif chemokine ligand 18)
- NRF1 (nuclear respiratory factor 1)
- APBB2 (amyloid beta precursor protein binding family B member 2)
- NPY (neuropeptide Y)
- IGHM (immunoglobulin heavy constant mu)
- FRMPD1 (FERM and PDZ domain containing 1)
- GTF2H3 (general transcription factor IIH subunit 3)
- XK (X-linked Kx blood group antigen, Kell and VPS13A binding protein)
- ANK2 (ankyrin 2)
- ITCH (itchy E3 ubiquitin protein ligase)
- REX1BD (required for excision 1-B domain containing)
- PROS1 (protein S)
- PLPBP (pyridoxal phosphate binding protein)
- GNB5 (G protein subunit beta 5)
- DICER1 (dicer 1, ribonuclease III)
- MAP3K4 (mitogen-activated protein kinase kinase kinase 4)
- KRIT1 (KRIT1 ankyrin repeat containing)
- VCAM1 (vascular cell adhesion molecule 1)
- NPHS1 (NPHS1 adhesion molecule, nephrin)
- DUSP1 (dual specificity phosphatase 1)
- JHY (junctional cadherin complex regulator)
- MELK (maternal embryonic leucine zipper kinase)
- CHMP4A (charged multivesicular body protein 4A)
- TCP11L1 (t-complex 11 like 1)
- OGFRL1 (opioid growth factor receptor like 1)
- DNAH3 (dynein axonemal heavy chain 3)
- DCTD (dCMP deaminase)
- SKIC2 (SKI2 subunit of superkiller complex)
- REEP4 (receptor accessory protein 4)
- NPM1 (nucleophosmin 1)
- PPIG (peptidylprolyl isomerase G)
- PTK2B (protein tyrosine kinase 2 beta)
- TAF1D (TATA-box binding protein associated factor, RNA polymerase I subunit D)
- ITGB4 (integrin subunit beta 4)
- CAPG (capping actin protein, gelsolin like)
- ALDH7A1 (aldehyde dehydrogenase 7 family member A1)
- KCNMA1 (potassium calcium-activated channel subfamily M alpha 1)
- COL4A3 (collagen type IV alpha 3 chain)
- ENSA (endosulfine alpha)
- WNT7A (Wnt family member 7A)
- FERMT2 (FERM domain containing kindlin 2)
- BMP3 (bone morphogenetic protein 3)
- PPWD1 (peptidylprolyl isomerase domain and WD repeat containing 1)
- FOXC2 (forkhead box C2)
- CLU (clusterin)
- NRXN2 (neurexin 2)
- APBA1 (amyloid beta precursor protein binding family A member 1)
- CEP68 (centrosomal protein 68)
- COPS7B (COP9 signalosome subunit 7B)
- AURKA (aurora kinase A)
- ISG20 (interferon stimulated exonuclease gene 20)
- CCNA2 (cyclin A2)
- MIA2 (MIA SH3 domain ER export factor 2)
- DRD1 (dopamine receptor D1)
- ATXN2L (ataxin 2 like)
- RELB (RELB proto-oncogene, NF-kB subunit)
- KIF18B (kinesin family member 18B)
- HERC6 (HECT and RLD domain containing E3 ubiquitin protein ligase family member 6)
- CHRDL1 (chordin like 1)
- KHDRBS3 (KH RNA binding domain containing, signal transduction associated 3)
- BEX4 (brain expressed X-linked 4)
- ITIH3 (inter-alpha-trypsin inhibitor heavy chain 3)
- ZNF586 (zinc finger protein 586)
- IDH3A (isocitrate dehydrogenase (NAD(+)) 3 catalytic subunit alpha)
- PRY (PTPN13 like Y-linked)
- ZNF329 (zinc finger protein 329)
- CCNA1 (cyclin A1)
- C2CD2L (C2CD2 like)
- ADAR (adenosine deaminase RNA specific)
- TRIM13 (tripartite motif containing 13)
- LIMCH1 (LIM and calponin homology domains 1)
- P2RY2 (purinergic receptor P2Y2)
- CST8 (cystatin 8)
- EFCAB11 (EF-hand calcium binding domain 11)
- NPHS2 (NPHS2 stomatin family member, podocin)
- ARG2 (arginase 2)
- ABI2 (abl interactor 2)
- ABRAXAS2 (abraxas 2, BRISC complex subunit)

Down-regulated or lower (93):
GABRR2 BAHCC1 PRKAR1B CUL9 TMEM267 CGGBP1 JMJD6 CRHR2 ZSCAN18 EPHA2 ACTR2 ARID5B EAF2 ERAP1 GRIA1 ZNF783 RPIA DKK3 ABHD2 ELAC1 SUB1 ABCC6 DDX3X ZNHIT3 CNOT4
BMP4 GPAA1 METRN AASDHPPT HFE ERLIN1 FBXW10B C11ORF48 USP14 ZNF79 STAT5B GAPDH ELN DMAC2L ZNF232 CAPZB DNAJC4 GFER FOXD3 ARHGAP32 CCNF ZNHIT2 RRN3 CHN2 BHLHE40
ZNHIT6 ADGRB1 ACVR1 H3C8 EIF3M ZSWIM1 PC SH3BP5 AKR1C1 ACTR5 AP1M2 ADAMTS12 CISD1 ELAVL1 APOBEC3G ARHGAP25 OXA1L BRD3 AP3D1 ADGRE5 CDHR1 MAPKAPK2 BIN1 BAHD1 TUBB6
PRDX6 CRB1 DEGS1 CTRL KRT8P12 PKIG BMP8A PIGV ARL3 PCM1 RFX5 B3GALT1 NUSAP1 ATP6V0E2 CAPRIN1 ZSCAN2 GPR137 CNOT6

Gene set: CPC006 HCC15 6H-vorinostat-11.1
